Organism: Homo sapiens
Source: Harmonizome dataset Carcinogenome Chemical Perturbation Carcinogenicity Signatures
Set type: small molecule perturbation
Association: gene-small molecule perturbation associations by differential expression of gene following small molecule perturbation
Measurement: gene expression by L1000 assay

Increased expression (14):
- STIMATE (STIM activating enhancer)
- SLC1A4 (solute carrier family 1 member 4)
- ABCB6 (ATP binding cassette subfamily B member 6 (LAN blood group))
- PLEKHJ1 (pleckstrin homology domain containing J1)
- NUCB2 (nucleobindin 2)
- SLC47A1 (solute carrier family 47 member 1)
- GSTM2 (glutathione S-transferase mu 2)
- HMOX1 (heme oxygenase 1)
- ST6GALNAC2 (ST6 N-acetylgalactosaminide alpha-2,6-sialyltransferase 2)
- HYOU1 (hypoxia up-regulated 1)
- GSTM4 (glutathione S-transferase mu 4)
- OSGIN1 (oxidative stress induced growth inhibitor 1)
- CYB561D2 (cytochrome b561 family member D2)
- SYNGR3 (synaptogyrin 3)

Decreased expression (8):
IER3 TRIB1 NME1 PSMD10 RLF SMNDC1 UTP14A FHL2

Gene list: CRCGN015_HEPG2_48H:H07
4-aminostilbene 100.39 um perturbation at 48 h in HEPG2 (Carcinogenome)
